Gene set: CPC006 HEC108 6H-vx-680-10.0
Species: Homo sapiens
Database: Enrichr library LINCS L1000 Chem Pert
Set type: genes differentially expressed after treatment with a drug or compound
Resource: https://clue.io/

Up-regulated or higher (69):
CHRDL1, CD164, ATP6V0E1, BBIP1, IFI44L, IL1R1, KRT31, CLTA, AFF1, CNOT3, ABL1, ATP2B2, NOTCH1, XK, PLXND1, CASQ2, ADAP1, IFNGR1, MYO1F, ARF6, CFAP45, CLCN7, NRSN2, AKAP13, ADCY9,
CRY2, CBFA2T2, GJB3, RBCK1, DLEC1, GNB5, HLA-DRA, CMPK1, NAXD, GRN, PRL, PREPL, CPNE3, APMAP, NR0B1, ATF5, HMOX1, CD24, MYCBP2, ABR, COG7, BEX4, HADHA, IL16, DDX31,
CA12, MLLT11, COMMD4, P2RY2, USP7, MFSD1, EP400, GABPB1, CMAS, CDC14B, CIAPIN1, ARHGAP28, ITCH, NRTN, CRCT1, ALOX5AP, CTNNA1, NR0B2, EHMT1

Down-regulated or lower (38):
- ACO2 (aconitase 2)
- ALDH6A1 (aldehyde dehydrogenase 6 family member A1)
- ANO1 (anoctamin 1)
- APPBP2 (amyloid beta precursor protein binding protein 2)
- ARHGAP15 (Rho GTPase activating protein 15)
- ASGR2 (asialoglycoprotein receptor 2)
- B4GALT7 (beta-1,4-galactosyltransferase 7)
- B9D2 (B9 domain containing 2)
- BCKDK (branched chain keto acid dehydrogenase kinase)
- C11orf71 (chromosome 11 open reading frame 71)
- CARMIL1 (capping protein regulator and myosin 1 linker 1)
- CCDC59 (coiled-coil domain containing 59)
- CDC25B (cell division cycle 25B)
- CEP72 (centrosomal protein 72)
- CLEC16A (C-type lectin domain containing 16A)
- CLTB (clathrin light chain B)
- COL2A1 (collagen type II alpha 1 chain)
- DUSP7 (dual specificity phosphatase 7)
- EDNRB (endothelin receptor type B)
- EVA1B (eva-1 homolog B)
- GDI2 (GDP dissociation inhibitor 2)
- HCN2 (hyperpolarization activated cyclic nucleotide gated potassium and sodium channel 2)
- HEATR1 (HEAT repeat containing 1)
- HLA-DQB1 (major histocompatibility complex, class II, DQ beta 1)
- KCNA6 (potassium voltage-gated channel subfamily A member 6)
- MAN2B1 (mannosidase alpha class 2B member 1)
- MAP2K3 (mitogen-activated protein kinase kinase 3)
- NFIB (nuclear factor I B)
- NRXN2 (neurexin 2)
- PPID (peptidylprolyl isomerase D)
- PRCP (prolylcarboxypeptidase)
- PRKAR1A (protein kinase cAMP-dependent type I regulatory subunit alpha)
- PRKAR1B (protein kinase cAMP-dependent type I regulatory subunit beta)
- PRODH (proline dehydrogenase 1)
- PTPN13 (protein tyrosine phosphatase non-receptor type 13)
- RADX (RPA1 related single stranded DNA binding protein, X-linked)
- SH3BP5 (SH3 domain binding protein 5)
- SMNDC1 (survival motor neuron domain containing 1)
